Organism: Mus musculus
Source: Enrichr library RNAseq Automatic GEO Signatures Mouse
Set type: genes differentially expressed between conditions of a GEO RNA-seq study

Up-regulated or higher (250):
1810010H24Rik, 9530068E07Rik, A530084C06RIK, Abcc9, Abhd17a, Abhd4, Abhd8, Ackr3, Actg-ps1, Acy1, Adissp, Afp, Ahsg, Akt1s1, Alb, Anapc11, Anapc13, Apod, Arl3, Arl6ip5, Arpc4, Asic2, Atf1, Atf5, B3gat3,
B4galnt1, Babam1, BC031181, Bckdha, Bloc1s2-ps, Bloc1s4, Bst2, Btg3, C1qtnf4, C3, Ccdc85b, Ccl21d, Cdc42ep1, Ciao2b, Cib1, Cited2, Cmss1, Cntfr, Cops6, Ctdnep1, Ctdsp1, Ctxn1, Cxxc5, Cyb5r1, Dazap2,
Ddt, Dusp16, Dynlrb1, E2f1, Emc10, Epn1, Epop, Esam, Eva1c, Fam43a, Fau, Fbl-ps2, Fgb, Fkbp1a, Foxm1, Foxq1, Get3, Glb1, Gm10036, Gm10052, Gm10073, Gm10132, Gm10221, Gm13461, Gm13889,
Gm14150, Gm14388, Gm15429, Gm15725, Gm18150, Gm18529, GM20671, Gm21988, Gm2541, Gm28439, Gm28539, Gm5148, Gm6170, Gm7367, Gm9385, Gnai2, Gnas, Gpr4, Grm2, H1f10, H1f2, H2-K1, H2ax, Hcfc1r1, Henmt1,
Higd2a, Hsd17b12, Hspb1, Ifitm3, Iglon5, Igsf8, Insig1, Iqschfp, Bri3, Jph4, Jund, Kctd17, Kxd1, Lamtor5, Laptm4a, Lgals9, Lrfn5, Lrp10, Macrod1, Maff, Map1lc3a, Mettl23, Mid1ip1, Mpst, Mta1,
Ndufb11, Ndufc1, Ndufs3, Ndufs6, Nfkbil1, Nid1, Nkd1, Nphs1, Nutf2-ps1, Pabpc1, Papss1, Pccb, Pcdha2, Pcdhac1, Pcdhb1, Pcdhb13, Pcdhb14, Pcdhb17, Pcdhb18, Pcdhb21, Pcdhb3, Pcdhb5, Pcdhga5, Pcdhgb5, Pcdhgb8,
Pcx, Pfn1, Pgam1-ps2, Pgrmc1, Phgdh, Pigyl, Pithd1, Pkm, Plac9, Plppr2, Poldip2, Polr2f, Polr2l, Postn, Prr7, Prrg2, Prss56, Psenen, Rab4a, Rbp1, Rbpms, Rcn3, Rell1, Rfk, Rhoj,
Rnf130, Rnf208, Rnf26, RP23-74O12.7, RP24-560O24.2, Rpl10a, Rpl17-ps5, Rpl28, Rpl37, Rps13-ps2, Rps6-ps4, Rsad2, Rtn4rl2, Rtraf, Samm50, Scand1, Sdhc, Selenow, Serf2, Serpina1e, Serpinh1, Sp5, Sh2d3c, Shisa8, Slc2a1,
Slc45a1, Slc49a4, Smim7, Smo, Snrpa, Sox2, Sox3, Spred2, Spry1, Spry2, Srp9, Ssbp4, Stom, Stox2, Taf10, Taf9, Tagln2, Tgfbr2, Tie1, Tle5, Tlnrd1, Tmed9, Tmem121, Tmem238, Tmem86a,
Tmsb10, Tmsb15b2, Tomm6, Tprg1l, Tpst2, Tsc22d3, Tuba1b, Txndc15, Txnl4a, Ube2l3, Ube2m, Ube2n-ps1, Uba52, Uqcrq, Vcf1, Vegfb, Vim, Vps37b, Wbp1, Wdtc1, Wwtr1, Zdhhc7, Zfp580, Zfp703, Sp2

Down-regulated or lower (250):
Acin1, Acvr1c, Adar, Adarb2, Adgrb3, Ahctf1, Akap13, Alms1, Ankhd1, Ankle2, Ankrd11, Ankrd17, Aqr, Arfgef2, Arhgef11, Ash1l, Asxl2, Atad5, Atf7ip, Atp13a3, Baz1b, Baz2a, Baz2b, Bdp1, Bicdl1,
Birc6, Bms1, Bod1l, Bptf, Btaf1, C2cd5, Cacna1b, Cacna1d, Cacna1e, Carf, Carmil1, Ccdc50, Ccnl2, Ccnt2, Cdc7, Cep350, Cers4, Cers6, Cfap20, Chd2, Chd7, Chuk, Clip1, Clk1, Csmd2,
Csnk1g1, Cttnbp2, Cwf19l2, Ddhd2, Dhx36, Dido1, Dmtf1, Dmxl1, Donson, Dop1a, Dot1l, Dst, Edrf1, Eif2ak4, Eif5b, Eml5, Emsy, Ercc6, Eri2, Fam135a, Fbxl4, Fbxo38, Fgd4, Fnbp4, Frmd5,
Fryl, Gfm2, Gm29216, Gnl3, Golga3, Golgb1, Gpatch1, Gpatch8, Gprasp2, Gria2, Grik2, Grin2b, Grk3, Guf1, Hace1, Hars2, Hck, Heatr3, Helq, Herc1, Hook1, Htt, Igf2r, Ino80, Rif1,
Ints13, Intu, Ireb2, Itch, Itpr1, Jakmip2, Kansl1l, Kat6b, Kdm2a, Kdm4c, Kif21a, Klhl7, Kmt2a, Kmt2c, Kmt2d, Kmt2e, Krit1, Larp4b, Leo1, Lrch3, Lrif1, Lrrcc1, Ltap1, Macf1, Mafg,
Magi1, Mars2, Pcm1, Mdn1, Mga, Minar2, Mmp16, Myo9a, Naa25, Nf1, Nipbl, Nktr, Noc3l, Nol8, Nom1, Nsd1, Optn, Osbpl6, Otud4, Pan3, Paxbp1, Pcdh15, Pcdha12, Pcgf6, Pcnx1,
Pfkp, Phc3, Phf20l1, Phip, Pign, Plekha5, Plxna2, Pnn, Ppfia2, Ppp4r3b, Prpf3, Prpf38b, Prpf39, Prpf4b, Prrc2c, Psg16, Pus7, Ralgapb, Ranbp10, Rbm26, Rev3l, Rpusd4, Rsf1, Rttn, Rufy2,
Sbno1, Scaf4, Scmh1, Scyl2, Scyl3, Sdk2, Sepsecs, Skic3, Slc20a1, Slc60a2b, Slc9a5, Slf2, Slx4, Smarcad1, Smchd1, Srek1, Srsf10, Srsf12, Stard9, Strn3, Sun1, Tagap1, Tenm1, Tfrc, Thoc2,
Tia1, Tmc4, Tmem87b, Tmf1, Tmtc1, Tnik, Tnrc6a, Tnrc6b, Tpr, Trank1, Trim23, Trip11, Trip12, Trpm7, Ttc17, Tut4, Uba6, Ubn2, Ubr1, Ubr2, Unc13b, Unc79, Utp20, Wdr75, Yeats2,
Ylpm1, Zbtb11, Zc3h18, Zcchc4, Zcchc7, Zdhhc17, Zfp236, Pex1, Zfp280d, Zfp318, Zfp329, Zfp369, Zfp397, Zfp40, Zfp407, Zfp426, Zfp638, Zfp641, Zfp948, Zfp974, Zfyve26, Zkscan2, Zmym2, Zzef1, Zzz3

Set: Tandem Insulators Contacts Topological GSE138646 1
Study: GSE138646
